Organism: Homo sapiens
Source: Enrichr library LINCS L1000 Chem Pert
Set type: genes differentially expressed after treatment with a drug or compound
Resource: https://clue.io/

Up-regulated or higher (79):
ATP2B2, FOXG1, LGI1, MARS1, CYLD, REG1CP, CA12, PLXDC1, EDA2R, ATF7IP, AKR1B1, ARHGAP28, AURKA, DAXX, ISOC1, C5, SORBS3, LYRM1, RFX1, KAZALD1, DDIT4, IL16, USP14, PPARG, CCR1,
SSTR3, CNTNAP2, COQ8B, ACLY, PKLR, PLXNA1, PIGH, PTK2B, BLK, BTD, DDX31, FZD1, PAK6, DNAJC9, ICAM1, ABL1, SOX11, CAV1, CCL17, RASGRF1, HEXA, CCHCR1, PPP1R14B, RGS5, GPR161,
LSM14A, STMN1, AMDHD2, ATP11B, APBA1, IPO9, ATP2C1, SMYD3, BRD3OS, SLC22A1, SIKE1, CUL5, RPL18, ARFIP1, CYTH1, ERC2, ARID5B, S100A13, OXCT1, TRAPPC6A, ADH5, NNT, CHD7, IFNA2, ADAM28,
FOXF1, ARHGAP35, SLC3A2, IQGAP1

Down-regulated or lower (50):
- ADM (adrenomedullin)
- ADSL (adenylosuccinate lyase)
- AKR1C1 (aldo-keto reductase family 1 member C1)
- AKT1 (AKT serine/threonine kinase 1)
- ANK1 (ankyrin 1)
- ARHGAP11A (Rho GTPase activating protein 11A)
- ARTN (artemin)
- ATF2 (activating transcription factor 2)
- C2orf68 (chromosome 2 open reading frame 68)
- CD164 (CD164 molecule)
- CDC14A (cell division cycle 14A)
- CDKN2D (cyclin dependent kinase inhibitor 2D)
- CEP97 (centrosomal protein 97)
- COL4A6 (collagen type IV alpha 6 chain)
- CPSF7 (cleavage and polyadenylation specific factor 7)
- CYP3A43 (cytochrome P450 family 3 subfamily A member 43)
- DCAF6 (DDB1 and CUL4 associated factor 6)
- DGCR6L (DiGeorge syndrome critical region gene 6 like)
- DIMT1 (DIM1 rRNA methyltransferase and ribosome maturation factor)
- DPT (dermatopontin)
- DUSP3 (dual specificity phosphatase 3)
- FBXO9 (F-box protein 9)
- FCAR (Fc alpha receptor)
- FCER1G (Fc epsilon receptor Ig)
- FGFR3 (fibroblast growth factor receptor 3)
- GDPD5 (glycerophosphodiester phosphodiesterase domain containing 5)
- GLO1 (glyoxalase I)
- GYS1 (glycogen synthase 1)
- HNRNPL (heterogeneous nuclear ribonucleoprotein L)
- ISYNA1 (inositol-3-phosphate synthase 1)
- KANSL1L (KAT8 regulatory NSL complex subunit 1 like)
- LHX1 (LIM homeobox 1)
- LPGAT1 (lysophosphatidylglycerol acyltransferase 1)
- MISP (mitotic spindle positioning)
- MTMR7 (myotubularin related protein 7)
- NPR2 (natriuretic peptide receptor 2)
- NR0B1 (nuclear receptor subfamily 0 group B member 1)
- NR0B2 (nuclear receptor subfamily 0 group B member 2)
- NUP133 (nucleoporin 133)
- PATJ (PATJ crumbs cell polarity complex component)
- POGLUT2 (protein O-glucosyltransferase 2)
- PSMG1 (proteasome assembly chaperone 1)
- PTPRC (protein tyrosine phosphatase receptor type C)
- PTPRK (protein tyrosine phosphatase receptor type K)
- RBM6 (RNA binding motif protein 6)
- RFX5 (regulatory factor X5)
- SHB (SH2 domain containing adaptor protein B)
- SMNDC1 (survival motor neuron domain containing 1)
- TGM1 (transglutaminase 1)
- WASHC3 (WASH complex subunit 3)

Set: CPC011 VCAP 6H-taxifolin-(+/-)-10.0
